Organism: Homo sapiens
Source: Enrichr library Kinase Perturbations from GEO
Set type: genes differentially expressed after knockdown, knockout, mutation or overexpression of the named gene
Resource: http://www.ncbi.nlm.nih.gov/geo/

Up-regulated or higher (300):
AASS, ABCA3, ABCA6, ABCA8, ABCB4, ABCB6, ABCD3, ABCG2, ABHD14B, ABHD4, ABHD6, ACACB, ACOT9, ACSM1, ADK, AHI1, ALAS2, ALDH1A1, ALDH1L1, AOX1, APOBEC4, ARMH3, ARSB, AS3MT, ASCC1,
ASNS, ATP13A2, ATP6V0C, ATPAF2, ATR, AZIN1, BCAS3, BCL2L13, BCL7C, BDH1, BKGD, BRAF, BTBD2, C16orf46, C1orf21, CACUL1, CAT, CBLIF, CCDC116, CDKN2D, CEND1, CFAP52, CHGA, CHST3, CIPC,
CLCN5, CLCNKA, CLDN19, CLDN2, CLEC16A, CLEC3B, CLYBL, CMBL, COL18A1, COL4A3, COQ9, CORO6, CREB3, CREB3L3, CROT, CRYBA4, CTNS, CUEDC2, CYB5R5, CYP1A2, CYP4A11, CYP4A22, DCAF11, DCPS, DCTN3,
DDC, DDIT4L, DECR1, DEPTOR, DEXI, DGKZ, DIO1, DIPK2A, DMBT1, DMPK, DNAJC30, DOCK6, DPP4, DPP8, ECHS1, ECRG4, EDN1, EGLN3, ELOVL2, ELOVL5, ENTPD5, EPHA7, EVI5, EVPL, EXOC4,
FAABTP, FABP2, FAM162B, FAM181B, FAM219B, FAM241B, FAS, FASN, FAT1, FAXC, FBLN7, FBXL20, FBXL3, FCHO1, FCHSD1, FEZF2, FMO2, FMO5, FNDC11, FOXP3, FPGT, FTCD, FUT2, FYB1, GALNT4,
GAS2, GAS6, GCK, GCSAM, GINS4, GJB2, GLUL, GMPR, GNB5, GPAT4, GPBP1L1, GPR132, GPRIN3, GRIP1, GSTM1, GSTO1, GSX2, GTF2A1, HABP4, HAS1, HGD, HJV, HLA-DQB1, HMX1, HSD17B4,
IFT172, IFTAP, IGFBP4, IL17RB, IL18RAP, IL1RAPL1, IMPG1, INMT, ITGA7, IVD, KCNA3, KCNJ11, KIDINS220, KNOP1, KYAT1, KYNU, LAMC3, LONP2, LPIN2, LY6D, LZTR1, MAF, MAMSTR, MARCHF3, MARVELD2,
MDFIC, MOSPD2, MSRA, MTARC1, MYBL1, MYF5, MYL7, NAGPA, NCKIPSD, NCOA1, NDST2, NECAB3, NFASC, NKX1-2, NPAS3, NR5A2, NUPR2, NXPH3, OCEL1, OR10A2, OR8B8, PAH, PAPSS2, PAX5, PCCB,
PCDH17, PCDH18, PCP4, PDCD6, PDE3A, PDE8B, PEX7, PFN3, PHOX2B, PIGK, PIGN, PIH1D1, POC5, PON2, POU2F3, PPP1R3C, PRELID2, PRLR, PRPS2, PRXL2B, PSPN, RELCH, REN, RGS16, RLIG1,
RMDN1, RND3, RNF144A, ROBO1, RYR1, SAA2-SAA4, SARDH, SCAF11, SCD, SDHAF1, SDR42E1, SELENBP1, SEMA4G, SERHL2, SHKBP1, SHROOM1, SIAE, SIRPA, SLC10A2, SLC22A1, SLC38A4, SLC4A4, SLC6A9, SLC7A3, SLC9A2,
SLCO1B3, SMPDL3A, SNRPN, SORD, SOX8, SP5, SPATA6, SPATS1, SPOPL, SQOR, SSBP2, STIL, TBX15, TCEANC2, TCF12, TCTN1, TICRR, TIMP2, TINAG, TJP3, TM7SF2, TMEM132C, TMEM167B, TMEM80, TMT1B,
TNNC1, TP53INP2, TRIM3, TRIM71, TRIP12, TRPV3, TTPA, TWIST1, TXNDC8, UBE2D3, UBE2I, UCP2, UGT1A6, VNN1, VRK2, VSIR, VWA5A, WDSUB1, ZBTB20, ZFP14, ZNF251, ZNF253, ZNF546, ZNF639, ZNF729

Down-regulated or lower (300):
STX3, NCOA2, GPATCH11, WASHC1, EPG5, FAM110A, ERCC3, CEP41, HYOU1, BIN3, C19orf18, ACIN1, LRRC58, RAP2B, MED24, METTL13, PINX1, TRMT6, PPP1R10, CORO1C, GNS, GALE, AK8, KHDC4, CSTF3,
RC3H2, JAK2, NVL, IST1, PGC, CRELD2, ATP1B1, CACNG6, ATP13A1, ATP5MF-PTCD1, VAPA, TIPRL, KCNQ5, ITPR1, EIF2B2, SCYL1, VASN, RDH10, ETV6, PDIA6, EMC7, CCR1, MAP3K2, GABPB1, C9orf72,
FGD6, SMURF2, NGF, RALBP1, QTRT1, KIF17, TOMM34, MPZL1, GRWD1, TOLLIP, ENPP3, TRIM32, TEX101, LFNG, MZT1, KLHL2, CCR6, LAMTOR3, PTPRK, AXIN1, IWS1, HGS, RANGRF, MFN1, INTS14,
TANGO2, DCX, ZC3H11A, MAPRE1, FABP5, GLCE, RASSF5, VILL, MAFG, XTBD1, MBP, KLHDC2, VTI1A, PRR14, EPB41L1, MRPL38, MAGT1, TCOF1, ADAM19, TOP3B, CAPN7, MTM1, WDR43, PTBP3, TMEM39A,
PDIA4, BRME1, PYCR3, ZDHHC13, ZFYVE27, RNF26, CNOT9, B3GNT2, RRP15, ACVR1, USP19, COQ8B, FAM135A, TCF7L2, RUNX2, CTNNA2, NRP2, HSPA2, SULT1E1, MAK16, CSNK2A1, DERL3, WDR31, HDC, BTC,
PPAT, MTAP, BLTP3B, CKAP5, SMS, MLLT1, MSN, EEA1, SLC25A22, ZFP36, SLC50A1, RAP1GDS1, SLC35A1, FASTKD4, ISYNA1, ATG7, STK25, RIF1, HDAC2, TCIM, RYBP, ATF1, BCL11A, TMEM63A, CEP43,
MEAF6, LRP10, CLEC4C, FOLR1, BANP, CAP1, MED22, ANTXR2, RNF121, DDI2, TUBA4A, GUCA1A, MMP7, PTPRF, INO80, PQBP1, HSD17B6, USP11, EEPD1, C1QC, AP1M2, EAF1, MYOM1, MEGF6, CENPC,
PLA2G6, APC, PITPNM1, ATP6V0A1, ATP2B1, SLC25A46, CUL3, ASB12, MAFF, CNIH1, HSPA8, MKKS, YIPF5, TNK2, AP4B1, DYRK3, DPF1, SLBP, SENP2, NT5E, TGFBR1, INTS13, GYS1, NAIF1, PTGES2,
CLDND1, SMAD3, NSMCE1, PTPN14, NIPAL1, ABCB11, NAA40, QKI, HSPA5, SDF2L1, SREBF2, TOB2, ACP3, BAK1, FAM220A, SLC7A5, CFLAR, SLC30A7, MAP3K8, TUBB3, LDLRAD4, GOLM1, C1orf198, SKA1, STPG3,
ADAM30, UBR2, KARS1, ZC3H12A, RCN2, TANC2, CHGB, HYDIN, SF3B3, USP43, CDK2, AQP1, GSTCD, RRAD, RCC1L, ANAPC7, AEBP1, PHLPP2, MEF2A, PPP4R1, POFUT2, TEX30, ATF7IP, RBMS2, SH2D3C,
ZMYND8, NKIRAS2, BIN1, CAPN2, MORC2, SLC44A1, RNF19B, MYCBP, TOR4A, ESF1, UBE2G1, RLIM, KSR1, SND1, SELP, GOPC, WDR5, SYNE2, ODC1, SRSF10, IFT43, CD44, RAB4B, SNX9, LYST,
MAGOHB, SLC25A37, PA2G4, APBB2, SURF6, GUCA2B, HIP1, BBS10, PLK1, ITGA3, CYP11B1, SIAH2, XRN1, ZSWIM3, ASCC2, SGMS2, VCAN, CHID1, DDX19A, IGDCC4, MCMBP, SPG21, DENND5A, LEMD3, MUL1

Set: MET_knockout_250_GDS3148
Study: GDS3148
